Set: BRD-K80738081_resveratrol_PC3_24_h_0.04_um
Species: Homo sapiens
Database: Harmonizome dataset LINCS L1000 CMAP Signatures of Differentially Expressed Genes for Small Molecules
Set type: small molecule perturbation
Association: gene-small molecule associations by differential expression of gene following small molecule perturbation
Measurement: gene expression by L1000 assay

Increased expression (35):
- ADIRF (adipogenesis regulatory factor)
- DUSP5 (dual specificity phosphatase 5)
- PLBD1 (phospholipase B domain containing 1)
- C6orf62 (chromosome 6 open reading frame 62)
- 1060P11.3
- FCN1 (ficolin 1)
- TXNIP (thioredoxin interacting protein)
- BASP1 (brain abundant membrane attached signal protein 1)
- KRT19 (keratin 19)
- FOLR1 (folate receptor alpha)
- GATA3 (GATA binding protein 3)
- EIF5A (eukaryotic translation initiation factor 5A)
- TNNT1 (troponin T1, slow skeletal type)
- PCSK1N (proprotein convertase subtilisin/kexin type 1 inhibitor)
- MAL (mal, T cell differentiation protein (MAL blood group))
- TREM1 (triggering receptor expressed on myeloid cells 1)
- EPCAM (epithelial cell adhesion molecule)
- GRN (granulin precursor)
- PERP (p53 apoptosis effector related to PMP22)
- AMIGO2 (adhesion molecule with Ig like domain 2)
- AGR2 (anterior gradient 2, protein disulphide isomerase family member)
- RPS11 (ribosomal protein S11)
- AK4 (adenylate kinase 4)
- CXADR (CXADR cell adhesion molecule)
- TXN (thioredoxin)
- ZNF586 (zinc finger protein 586)
- ZNF91 (zinc finger protein 91)
- SFN (stratifin)
- MAP2K5 (mitogen-activated protein kinase kinase 5)
- SDC4 (syndecan 4)
- CA12 (carbonic anhydrase 12)
- ACSL5 (acyl-CoA synthetase long chain family member 5)
- TSPYL5 (TSPY like 5)
- CD52 (CD52 molecule)
- CDH1 (cadherin 1)

Decreased expression (27):
NOL3, VCAM1, LRIG1, NUPR1, MATN2, SCD5, NIBAN1, HLA-DQA1, C3, SMARCC1, ASS1, KAZN, SEL1L3, IGFBP5, HLA-DQB1, MSLN, DUOX2, BAX, HHEX, FASTKD5, SLC35A3, MAOB, TGFBI, MUC4, MCAM,
PAN2, ELP1
